# CPC014 HCC515 6H-BRD-A59145032-10.0

Organism: Homo sapiens
Source: Enrichr library LINCS L1000 Chem Pert
Set type: genes differentially expressed after treatment with a drug or compound
Resource: https://clue.io/

Up-regulated or higher (58):
AGL, ALDH3A2, ALDOB, AMZ2, ANAPC5, ARHGAP33, ARHGAP35, ATG3, BNC2, BSPRY, CACNA1I, CASP6, CD40, CD81, CDHR1, CDR2, CLN3, CLTB, DICER1, EDA, ENSA, ENTPD6, EP300, EPHA3, ERG,
ERGIC3, FASTKD5, FPGS, GBE1, GJB3, HAX1, HBB, HDGFL3, HEMK1, HMBS, HSP90B1, HSPH1, IFI44L, IGHM, IGLV6-57, ITGB3, ITGB5, LHX1, LINC00588, LYRM1, MELK, NPR2, PARP2, PCLAF, PHGDH,
PPP1R12B, PTK2B, PTPRC, QKI, RASGRP2, SYNGR3, TBC1D1, ZNF586

Down-regulated or lower (46):
CCDC40, GUF1, P2RY14, MARS1, APIP, LAMP5, IDH3A, GAPDH, DCP1A, EYA2, RBCK1, RTN2, GNA15, EBLN2, TMCO1, CCDC33, ARHGEF7, CCZ1, NMT1, GNPDA1, TBP, TMEM230, ARID4B, ASS1, B4GALT7,
FOXF1, ALPL, CCNH, KLHL22, FRMPD4, GPD2, CEP85, ENPP1, IFNA2, PUM2, DCAF8, CDC14B, GNL3L, IGFBP3, APMAP, AGPAT1, P2RY2, GRIK5, DSP, HLA-DRA, CITED2
